Organism: Mus musculus
Source: Enrichr library TF Perturbations Followed by Expression
Set type: genes differentially expressed after knockdown, knockout, mutation or overexpression of the named gene
Resource: http://www.ncbi.nlm.nih.gov/geo/

Up-regulated or higher (125):
- Adamts8 (ADAM metallopeptidase with thrombospondin type 1 motif 8)
- Adamtsl2 (ADAMTS-like 2)
- Adgrb2 (adhesion G protein-coupled receptor B2)
- Agr3 (anterior gradient 3)
- Aire (autoimmune regulator)
- Alox12b (arachidonate 12-lipoxygenase, 12R type)
- Ang (angiogenin, ribonuclease, RNase A family, 5)
- Ankrd55 (ankyrin repeat domain 55)
- Apoc2 (apolipoprotein C2)
- Arl4c (ADP-ribosylation factor-like 4C)
- Arrb1 (arrestin, beta 1)
- Astn2 (astrotactin 2)
- Basp1 (brain abundant, membrane attached signal protein 1)
- C1ql2 (complement component 1, q subcomponent-like 2)
- Ccdc89 (coiled-coil domain containing 89)
- Ccnb3 (cyclin B3)
- Cd207 (CD207 antigen)
- Cd24a (CD24a antigen)
- Cd99 (CD99 antigen)
- Cfh (complement component factor h)
- Crym (crystallin, mu)
- Cst8 (cystatin 8 (cystatin-related epididymal spermatogenic))
- Cyp2s1 (cytochrome P450, family 2, subfamily s, polypeptide 1)
- Dmgdh (dimethylglycine dehydrogenase precursor)
- Dnmt3b (DNA methyltransferase 3B)
- Dnmt3l (DNA methyltransferase 3-like)
- Dok2 (docking protein 2)
- Egfl8 (EGF-like domain 8)
- Enox1 (ecto-NOX disulfide-thiol exchanger 1)
- Epha8 (Eph receptor A8)
- Eras (ES cell-expressed Ras)
- Esr2 (estrogen receptor 2 (beta))
- Esrp1 (epithelial splicing regulatory protein 1)
- Esx1 (extraembryonic, spermatogenesis, homeobox 1)
- F7 (coagulation factor VII)
- Fam221b (family with sequence similarity 221, member B)
- Fam3d (FAM3 metabolism regulating signaling molecule D)
- Fgf16 (fibroblast growth factor 16)
- Fgf20 (fibroblast growth factor 20)
- Fgfbp1 (fibroblast growth factor binding protein 1)
- Flvcr2 (feline leukemia virus subgroup C cellular receptor 2)
- Fscn1 (fascin actin-bundling protein 1)
- Ftx (Ftx transcript, Xist regulator, non-protein coding)
- Fut7 (fucosyltransferase 7)
- Galnt9 (polypeptide N-acetylgalactosaminyltransferase 9)
- Galr3 (galanin receptor 3)
- Gata3 (GATA binding protein 3)
- Gja1 (gap junction protein, alpha 1)
- Gpr101 (G protein-coupled receptor 101)
- Gpr179 (G protein-coupled receptor 179)
- Gpr6 (G protein-coupled receptor 6)
- Gprc5a (G protein-coupled receptor, family C, group 5, member A)
- Hhipl2 (hedgehog interacting protein-like 2)
- Hoxb13 (homeobox B13)
- Ido1 (indoleamine 2,3-dioxygenase 1)
- Il2rg (interleukin 2 receptor, gamma chain)
- Il31 (interleukin 31)
- Isl2 (insulin related protein 2 (islet 2))
- Klhdc8b (kelch domain containing 8B)
- Krt35 (keratin 35)
- Krtap3-3 (keratin associated protein 3-3)
- Ldlrad3 (low density lipoprotein receptor class A domain containing 3)
- Lemd1 (LEM domain containing 1)
- Lgi4 (leucine-rich repeat LGI family, member 4)
- Lmntd1 (lamin tail domain containing 1)
- Lpar4 (lysophosphatidic acid receptor 4)
- Ly6h (lymphocyte antigen 6 family member H)
- Maml2 (mastermind like transcriptional coactivator 2)
- Mapk4 (mitogen-activated protein kinase 4)
- Mbnl3 (muscleblind like splicing factor 3)
- Meis2 (Meis homeobox 2)
- Mfap2 (microfibrillar-associated protein 2)
- Mpeg1 (macrophage expressed gene 1)
- Myb (Myb proto-oncogene, transcription factor)
- Myo1h (myosin 1H)
- Naprt (nicotinate phosphoribosyltransferase)
- Nr1i3 (nuclear receptor subfamily 1, group I, member 3)
- Nt5e (5' nucleotidase, ecto)
- Oc90 (otoconin 90)
- Odad2 (outer dynein arm docking complex subunit 2)
- Optn (optineurin)
- Pcdhb9 (protocadherin beta 9)
- Pdk1 (pyruvate dehydrogenase kinase, isoenzyme 1)
- Pdzrn4 (PDZ domain containing RING finger 4)
- Pglyrp1 (peptidoglycan recognition protein 1)
- Pi4k2b (phosphatidylinositol 4-kinase type 2 beta)
- Pirt (phosphoinositide-interacting regulator of transient receptor potential channels)
- Pitx2 (paired-like homeodomain transcription factor 2)
- Pom121l12 (POM121 membrane glycoprotein-like 12)
- Porcn (porcupine O-acyltransferase)
- Pou3f2 (POU domain, class 3, transcription factor 2)
- Pou5f2 (POU domain class 5, transcription factor 2)
- Prdm14 (PR domain containing 14)
- Prom1 (prominin 1)
- Prox2 (prospero homeobox 2)
- Rassf9 (Ras association (RalGDS/AF-6) domain family (N-terminal) member 9)
- Rlim (ring finger protein, LIM domain interacting)
- Rnf222 (ring finger protein 222)
- Robo3 (roundabout guidance receptor 3)
- Sctr (secretin receptor)
- Sdsl (serine dehydratase-like)
- Serpinb2 (serine (or cysteine) peptidase inhibitor, clade B, member 2)
- Sgce (sarcoglycan, epsilon)
- Slc1a3 (solute carrier family 1 (glial high affinity glutamate transporter), member 3)
- Slc38a5 (solute carrier family 38, member 5)
- Slc44a3 (solute carrier family 44, member 3)
- Slc6a4 (solute carrier family 6 (neurotransmitter transporter, serotonin), member 4)
- Slitrk5 (SLIT and NTRK-like family, member 5)
- Snai1 (snail family zinc finger 1)
- Snx24 (sorting nexing 24)
- Sox11 (SRY (sex determining region Y)-box 11)
- Spta1 (spectrin alpha, erythrocytic 1)
- Stmn4 (stathmin-like 4)
- Sv2c (synaptic vesicle glycoprotein 2c)
- Tlr8 (toll-like receptor 8)
- Tmem207 (transmembrane protein 207)
- Tnnt1 (troponin T1, skeletal, slow)
- Treh (trehalase (brush-border membrane glycoprotein))
- Trh (thyrotropin releasing hormone)
- Trim67 (tripartite motif-containing 67)
- Tulp2 (TUB like protein 2)
- Txk (TXK tyrosine kinase)
- Ugdh (UDP-glucose dehydrogenase)
- Ugt2a3 (UDP glucuronosyltransferase 2 family, polypeptide A3)
- Zfhx3 (zinc finger homeobox 3)

Down-regulated or lower (219):
Aard, Acbd7, Accsl, Acsf2, ADH1A, Adprhl1, Adss1, Adtrp, Agxt, Ak7, Aldh1a3, Aldh3a1, Ampd3, Amph, Ankrd34b, Ano4, Apcs, Apoc4, Bcl3, Best1, Birc7, Bst1, Btbd18, C1qtnf6, C8b,
Cabp7, Calml4, Capns2, Ccer1, Ccnb1ip1, Ccr3, Cd163, Cd2, Cd3d, Cd3g, Cd52, Cdhr1, Cela2a, Chrm3, Cilp2, Clip2, Cmbl, Col15a1, Cryba4, Ctrb1, Dazl, Dclk3, Dlx6, Dnah12, Dnajc5g,
Dner, Dppa3, Dpys, Dspp, Dzank1, Efhc2, Efhd1, Ehhadh, Ephx4, Epx, Eva1a, Fabp6, Fam167a, Fam178b, Fam25a, Fancd2os, Fermt3, Fgg, Fkbp6, Fn3krp, Frat1, Frat2, Fxyd2, Fxyd6, Gad1,
Galnt14, Gfpt2, Gimap5, Gldc, Gpat2, Gpr143, Gpr27, Gpx2, Gpx6, Gsc, Gsg1l, Gsta2, H1f9, Hes7, Hesx1, Hormad1, Hormad2, Hrnr, Hsh2d, Htra1, Il6, Itpka, Kcnk1, Kera, Kif12,
Klk1, Klk8, Kng1, Krt26, Lama1, Lelp1, Lipc, Liph, Lrrc15, Ly6k, Mal, Mirlet7b, Mlana, Mmp3, Mmrn2, Mos, Mpped1, Mras, Msln, Mag, Mx2, Myf6, Myh8, Nalcn, Nefm,
Neu3, Nfam1, Nherf4, Nkx6-3, Nmu, Notum, Nppb, Nxf3, Ocln, Oit3, Olfml2a, Oprd1, Osm, Pabpn1l, Padi3, Patl2, Pdcl2, Pdlim4, Phgr1, Pim1, Pkp1, Plekhm3, Pnma5, Ppfia4, Ppp1r1b,
Pramex1, Prm3, Prmt8, Prr30, Pzp2, Rapsn, Rasa4, Rgcc, Rhbdl3, Rnd1, Rnf17, Rpl39l, S100a1, S100a13, S1pr5, Sele, Sh3tc2, Slc11a1, Slc1a1, Slc25a31, Slc27a2, Slc38a4, Slc4a5, Slc6a13, Slc7a8,
Smc1b, Smtnl1, Sohlh2, Sprr1b, Srgn, Stag3, Stard8, Stra8, Sult1b1, Sult1e1, Susd1, Tac1, Tcl1, Tectb, Tek, Tesc, Them6, Thpo, Tmem163, Tmem40, Tmem61, Tmprss15, Tnfsf11, Tnni1, Tnni3,
Traip, Trim54, Trpm1, Trpm8, Tspan15, Ttc9b, Ttpa, Tunar, Ubtfl1, Uchl1, Ucn3, Ufsp2, Uggt2, Vax2, Veph1, Vwf, Was, Zap70, Zc3h8

Set: PRDM14 KO MOUSE GSE42580 CREEDSID GENE 1714
Study: GSE42580
